# CPC006 HA1E 6H-(-)-gallocatechin gallate-88.8

Organism: Homo sapiens
Source: Enrichr library LINCS L1000 Chem Pert
Set type: genes differentially expressed after treatment with a drug or compound
Resource: https://clue.io/

Up-regulated or higher (96):
AASS, ABCA4, ACTG1, ADCY2, ADH5, ALDH3A2, ANP32A, AP2S1, APBA1, APC2, APOE, APOOL, ARIH1, ASRGL1, ATF4, BBLN, C2CD5, C5, CALU, CAT, CBLL1, CCL25, CCNC, CD55, CDH3,
CDHR1, CEP135, CEP76, CHML, CIZ1, CLCNKB, CLTA, CPD, CPNE3, CTF1, CYP2W1, CYP51A1, DMWD, DRD2, DYNC2LI1, DYNLT1, EIF2S2, ELK3, EPS8L1, ERAL1, ERLIN1, FERRY3, FLJ42627, FUS, GRID2,
GRN, GZMA, HCG4B, HSD17B11, HSPG2, IFT122, IGFBP1, IL6ST, IRS4, ITGBL1, JUN, KCND2, KIF5C, LIMCH1, LONP2, LSM14A, MBNL1, MLEC, MNAT1, NCR3, NPHP4, OR2B2, PAX4, PAX8, PLCE1,
PTK2B, PTN, RBM15B, RENBP, REX1BD, RFC2, RGS9, SCYL3, SLC14A2, SNCA, STUM, SYK, SYNGR3, TANK, TBC1D1, TNIP1, TRIM13, UBE2C, UBQLN2, URI1, WASHC3

Down-regulated or lower (108):
APAF1, CUL4A, PHKG2, DNAH6, GALK2, FPR3, BCAT1, MYO10, ANKRD36BP2, DUT, KLHL20, API5, OXA1L, VPS28, FCAR, RECK, CPNE6, GRIN1, ASB1, ARMC8, AIMP2, CACYBP, ADM, ELMO1, ATP6V1D,
PLK1, CFLAR, CYP2C9, PSMD9, ATP5MJ, FMO2, FFAR2, KDSR, GNAS, BABAM2, MAMLD1, SPAG7, GPR37, TMED10, ALB, ALDH4A1, ATF7IP, CDC27, RPN1, DENR, AGK, PRUNE1, ATP2B1, RAC2, CGREF1,
ADAMTS2, FUBP1, TFDP1, CD86, GHITM, CD47, BCAT2, AP2B1, TP53BP1, CYP2A7, ZNF91, EGR1, ANXA2P1, BHMT2, DNAJB6, ABCB4, ENOPH1, ANXA2P2, ARHGEF17, CHD7, STAT5B, HSD17B12, EGFR, CALM1, TBX10,
GPATCH3, CCHCR1, FBXO11, MAPKAPK2, DDX19A, DDX3X, ABCC3, FUT9, DYRK2, IFT122, KRT31, CHIC2, FDFT1, AGPAT3, HDLBP, BTN3A1, ITGB5, APPBP2, NUP93, CD84, CDC14B, PLEKHH3, HROB, NGRN, AGPAT4,
HGF, NRCAM, C2CD2, SEC61A2, DRD1, NUS1P3, UFM1, ABHD5
